Organism: Homo sapiens
Source: Enrichr library LINCS L1000 Chem Pert
Set type: genes differentially expressed after treatment with a drug or compound
Resource: https://clue.io/

Up-regulated or higher (120):
AASS ABCA4 ACTG1 ACTL7A ADAM11 ADCY2 ADCY9 ADH1B ADH5 ALDH18A1 ALDOB AMZ2 ANK1 APC2 APOA1 APOE ASPH ATAD2 ATP5F1D ATP5MJ B9D2 BABAM2 C11orf71 C19orf53 C6orf62
CACNA1I CALM3 CASKIN2 CASP1 CBLL1 CCDC22 CCDC59 CD53 CD55 CD93 CDH15 CDHR1 CDK5 CDK5R1 CEP97 CLCNKB COL4A3 CORO1A COX7C CPD CRIM1 CRKL CTNNA1 CUL9 CXCR1
DCAF11 DDB1 DFFB DICER1 DMWD DNAH6 DNAJC4 DPYSL4 DTL EDDM3B EML3 ERAL1 ERLIN1 ESYT1 ETAA1 FAIM FBL FLJ42627 FOXG1 GGA2 GHR GRM1 GRN GTPBP1 HADHA
HLA-DMA HNRNPA3 HSP90B1 HSPH1 IQGAP1 JPT2 JUN KLF3-AS1 KLHL21 MAGEB2 MAP2K2 MBOAT7 MELK MEST NKAPD1 NOTCH1 NOX4 NTRK2 OR10H2 P4HTM PAX4 PAX8 PKP3 PLCE1 POLD4
POP4 PRCP PTK2B RAD51C RENBP RHOV RNMT RPAP1 SIRT3 SLC2A6 SNHG32 SPAG7 STIMATE SYNGR3 TANK TBKBP1 TCP11L1 TLCD3A TPI1 ZC3H7B

Down-regulated or lower (40):
- BCL7A (BAF chromatin remodeling complex subunit BCL7A)
- ARMH3 (armadillo like helical domain containing 3)
- KCNK7 (potassium two pore domain channel subfamily K member 7)
- IFI44L (interferon induced protein 44 like)
- HSPA13 (heat shock protein family A (Hsp70) member 13)
- CMPK1 (cytidine/uridine monophosphate kinase 1)
- CAPRIN1 (cell cycle associated protein 1)
- MYO1F (myosin IF)
- TBC1D16 (TBC1 domain family member 16)
- NPC1 (NPC intracellular cholesterol transporter 1)
- ARID3B (AT-rich interaction domain 3B)
- STK39 (serine/threonine kinase 39)
- LILRA5 (leukocyte immunoglobulin like receptor A5)
- HS6ST1 (heparan sulfate 6-O-sulfotransferase 1)
- MYL9 (myosin light chain 9)
- COPB2 (coat protein complex I subunit beta 2)
- EID1 (EP300 interacting inhibitor of differentiation 1)
- ALOX5AP (arachidonate 5-lipoxygenase activating protein)
- ABCE1 (ATP binding cassette subfamily E member 1)
- OSBPL7 (oxysterol binding protein like 7)
- MAPKAPK2 (MAPK activated protein kinase 2)
- JADE2 (jade family PHD finger 2)
- DLEC1 (DLEC1 cilia and flagella associated protein)
- AOX1 (aldehyde oxidase 1)
- BAHCC1 (BAH domain and coiled-coil containing 1)
- CAPNS1 (calpain small subunit 1)
- H2BC5 (H2B clustered histone 5)
- LOC440792
- STXBP1 (syntaxin binding protein 1)
- GNL3L (G protein nucleolar 3 like)
- DUSP7 (dual specificity phosphatase 7)
- KRT5 (keratin 5)
- INO80B (INO80 complex subunit B)
- FXYD7 (FXYD domain containing ion transport regulator 7)
- IL1R1 (interleukin 1 receptor type 1)
- IL16 (interleukin 16)
- IL21R (interleukin 21 receptor)
- LOC440434
- CPNE3 (copine 3)
- LPGAT1 (lysophosphatidylglycerol acyltransferase 1)

Gene set: CPC009 VCAP 6H-BRD-K14027855-10.0
